Set: CRCGN014_HEPG2_24H:B08
Species: Homo sapiens
Database: Harmonizome dataset Carcinogenome Chemical Perturbation Carcinogenicity Signatures
Description: tamoxifen 20.58 um perturbation at 24 h in HEPG2 (Carcinogenome)
Set type: small molecule perturbation
Association: gene-small molecule perturbation associations by differential expression of gene following small molecule perturbation
Measurement: gene expression by L1000 assay

Increased expression (1000):
PLP2 TENT4A DYRK3 MAMLD1 UBQLN2 P4HTM PPARG IFNAR1 NOTCH1 FUT1 ST3GAL5 MAPKAPK5 CCL2 CIAO3 HMOX1 UBE2L6 SOCS2 SMIM40 IL1B PTPRK C2CD2 NR1H2 GFOD1 H2BC21 TIMP2
TESK1 CAB39L E2F2 BUB1B TRAPPC6A PPP1R13B ETS1 LCN2 TRIM13 PTK2B CPSF4 FCHO1 GHR PEX11A SLC27A3 DFFA TCEA2 ARL4C HLA-DMA STK10 CSNK1E CERK MMP2 FZD1 PIK3CA
RPL39L HERC6 CAPN1 PLA2G4A SH3BP5 ZFP36 CACNG3 IGFBP3 MSRA TERT PRKX STIMATE TFAP2A CCNA1 TRHR PRKAG2 DGKA EDN1 FEZF2 PRRG3 MEST SLC9A3 CIDEA CAMTA2 RAI14
HERPUD1 BPHL NPDC1 RAB21 RAC2 PRKCE LYN PTGS2 ZBTB3 RELB EGF NIT1 THRB FAABTP GSTZ1 CD9 THSD4 RRS1 CDPF1 TSC22D3 GAS6 IKZF1 NEUROG3 CAMK1D ROBO3
GNAT2 BACE2 IL22 POLM DGKB OR10H3 MOCS1 ALX3 KIF26B GRIN2A RTN2 LOC124900193 CAMKV JADE2 CBR3 RGCC SCRT1 GPC1 AP3B2 ICAM5 EMC10 ALAS1 HEBP1 CHRM2 SHB
FBXL12 MOB3B HRK OR3A3 STX4 CAMSAP2 APOBR GPALPP1 TACR3 SCN8A COLEC10 ADCYAP1R1 CCL1 CRYGA P2RY4 KIF21B FABP6 ARHGEF2 LOXL1 ADAM11 TBXA2R EPHB2 ZNF362 TMEM143 PRAMEF10
COL4A1 AMELY SEC14L4 MC3R S1PR2 CLDN14 RPS6KA6 HTR3B NTN1 SLC24A4 FGF5 PIK3R5 SLC16A2 GTF2IRD2B KLHL21 MOK SYNGR3 OPN1MW3 MINDY1 AIRE GUCY2D DOC2A JUN PLA2G2F INSRR
GPATCH2L KCNA1 ABCC5 AQP7 GPR68 NCS1 KCNJ4 TBX5 NFATC4 KCNE1 C5AR2 SSTR4 ZNF589 IFT22 PPP2R5E GALNT8 RXFP3 HOXB8 ELMO3 FN3K DRP2 ABHD6 KCND1 NTNG2 SPATA7
ADORA3 RFNG LTB BAMBI GADD45A FSCN2 RGPD1 BTK IL26 NMRK1 GABRA4 PTCD2 HOXB1 SEMA6B FGF16 DNMT3A ZFR2 UNC13A SEMA7A NXPH3 OMP DUSP11 ZNF154 LHX3 ARMCX5-GPRASP2
TRIM36 AIPL1 EMX1 GNAT1 TRHDE SNCB SORBS3 EML3 TREM2 SBDS AVPR1A DBF4B GPR132 CNGA1 CDK3 PDE1B S100A5 PRSS16 FSHR IL9 SIGLEC9 FRMPD4 GRB7 AANAT KRTAP2-3
CTSD KCNC1 RUNDC3A SLC9A2 KCNJ5 OCM2 CCKAR CLEC5A RASAL1 DCAF4 RHBDL1 OPN1SW CRX MC5R CACNA1E NRL PDZD7 CRMP1 CHD6 GRIK4 PITPNM3 PTPRC IL10 CRLF2 SLITRK2
IL36R PRKG1 CRYBA2 CTNND1 CRYBA4 KCNIP2 NFKBIE TMEM223 DUSP4 PCDHGA11 COL19A1 EPN2 SCN2A OMD RAPGEF1 FGF18 CDKL1 PAX4 ADGRG1 PTMS POU6F2 MMP13 NOVA2 PROP1 NEUROG1
GNG3 GABRR1 GHRH EPN3 SLC22A13 CBFA2T3 ARPIN-AP3S2 PRDM9 TEX13A SLC8B1 GRAPL HCRTR1 DOT1L GPRC5D RFX1 NXPH4 WNT3 FOXB1 DRC11 NPY4R2 MAGEC3 RUSC2 VENTX ACVRL1 MTRF1
GJA9 BDKRB1 GPR63 RIPK1 PLA2G2E NHLH1 LGALS13 CA7 MAGIX DMTF1 GPR50 IL3 TEF GABRQ TRPM6 GDAP2 WNT5B KRT12 CACNA1C PTPN1 BSN FAM204A TRAPPC14 POU4F3 KCNB2
PELI1 TP73 PLEKHG6 CREB3L1 LSR KCNK13 CACNA1F TNFSF8 UPK2 ARC CPLX3 FGFR2 NPBWR2 HSFX2 LINC02854 APOL5 ETV3 RIC3 LPAR2 AGAP2 CORO1A FFAR3 CHRM5 RPGRIP1 HS3ST2
KHDRBS2 MCHR1 MEP1B SLC7A4 BEST2 SYN1 ADIRF PCDHA2 NT5E TAS2R4 PTPRR PNMA3 BAD TULP2 PCDHA6 ANO2 RBPJL MTFR1 OR7A10 RCVRN CEBPD RPP38 EFNB3 CA6 CACNG2
FGD2 FAM246A OR2C1 KDM8 ZBTB44 PPIL6 KCNB1 IL37 FGF23 SPATA31A3 TDRKH A4GNT ZFPM2 NALF1 DUSP21 CAMK4 GALR2 PRR15L RPS6KA2 AVPR2 ZNF549 GPR173 LRRTM2 SARM1 KCNA10
SHC3 OR1D2 CRB1 OR1A2 NMBR DOP1B TAS2R3 LBX1 PTGIR FOXN1 NPVF HTR1B SYT13 CFAP46 MZB1 ENTREP2 CEP41 KIR2DL4 PAX7 BARX1 BRSK2 SLC43A3 SHH RGS16 PPARD
CORT CHRM4 GUCY2F AJAP1 MOGAT3 KCNH1 IL11 GPRIN1 TRIM46 MMP17 KLK15 B3GALT4 CARD14 LMAN1L SH2D3C CETN1 ST8SIA3 KRTAP5-3 GPR75 OR2J3 EXO5 TWIST1 PID1 CYB561 STYK1
SCN3B MILR1 ESR2 PITX3 KCNE2 IL24 ADAM21 BEGAIN UCP1 NEUROG2 VPS50 KRT3 KIAA0513 GRK1 CHRNA4 ZNF141 KIF17 BMP10 RGL4 TRPC7 IL25 OR10J1 MAP4K2 NCR1 HOXA2
GPR45 JHY CALHM2 MSI1 PARP11 ZNF132 CABP2 SLC25A28 PPP1R37 SOX1 IMPG2 REL SLC35A1 ZNF654 IL12RB1 TAAR5 FOXJ2 WRNIP1 DHDDS HCN4 HAO2 IRAK4 FSHB SLC1A7 ADAM30
TRIM56 PRDM14 ERC2 H2BC6 SLC5A2 ADRB2 LOC102725023 ATP11B ALX4 GPR17 SOX18 CABP5 ANO1 OR1G1 NR5A1 EMSY CCRL2 STEEP1 CASP10 TTYH1 ZFP2 LRRC3 ZNF235 CC2D1A TBR1
ONECUT1 CNGB1 SPSB3 PCDHGA1 CYSLTR1 ELAC1 TMEM158 CCDC40 CCDC177 CADM3 KLF13 KCNQ4 RRH RDH16 POU3F3 ZKSCAN4 FBXL7 CDHR5 ZNF257 GJB5 SLC6A9 ADRA2B GUCA2A ABL2 PCDHA3
CSF2RA OR11A1 PLEKHF1 ZKSCAN3 ZNF354A RDH5 GRIN2B TREH SNX7 MGAM2 KMT2D HOXA3 KIAA1614 H2BC15 PDE6A RLN2 ACTL6B PARP6 INO80D ZNF507 GNG13 KCNAB3 CLDN11 PCDHB1 DOK5
CIBAR1 DENND4C DSE AKAP5 CEMP1 TMEM259 ADRA1D MAU2 JPH3 GRM7 FAAP20 GFRA4 PDE9A CD200R1 GJD3 CASK IL23A CDC42EP1 HPCA SCN4A NEU3 BCL2L13 OVOL3 ANXA1 MKNK1
CASS4 NECTIN1 SLC15A3 LGALS12 DUSP28 KISS1 NDUFAF5 WNT2B KIF24 MYO16 RCBTB2 G6PC2 DTX3 ATP6V1B1 KRT86 EFNA2 OPRD1 ZNF221 SLC34A1 MAPK11 FOXH1 DRD5 SWAP70 LAMB4 OR2H1
OR1E1 BTNL3 IQGAP1 CSF1 EMILIN2 IRS4 PRMT8 LOC107987479 PCDHB8 TAS2R16 PXDN SSTR3 PSG5 GLT8D2 DLK2 MRLN CDH22 SRI PTPRU NDST3 MT1M ASIC1 GNRH1 DOK7 B4GALNT1
CAMK1G PLAU HTR1A SSX1 KLHL1 TREX2 TPBG ACTL8 CELA2B GPD1 WNT11 IL2RA GPR25 TGFB3 NECAB2 ELF4 JCAD GPR37L1 CPNE6 POM121L2 STC1 WNT4 CRYBB1 CNOT4 PCDHGC3
FMNL3 CDH9 PSG11 LRIT1 MYOZ3 PPEF1 CHST4 PRND HROB ARHGEF9 TBX4 LIN7B NACAD INHBC RASL10A ZNF74 RARG SH3GL3 TTPAL GPR87 TET3 RSF1 ADAMTSL4 ABCA1 KIAA0408
OR7C1 FOXE3 TIMM50 LSAMP LNPEP ZNF613 SUV39H2 MLLT1 CALY APBA2 MED9 HOXD12 CDX4 RAB25 ENTHD1 IFNA1 AIFM2 KLF8 TSHB ANKRD2 TAS2R13 NEUROD4 FRMD1 IFNW1 TBX1
ORAI2 KERA SCN10A ODR4 ALOXE3 GRIK3 CD86 NTF3 KLK5 CLDN7 BRME1 RNF25 SLC52A1 GJA5 CALCOCO1 NEU2 CAPN9 ARHGAP22 MSR1 UST H1-5 CCNJL CIITA OPCML DNAJB5
ABCC9 RASA3 TNFRSF10D STARD8 NYX NXF3 PTPRN ARMCX1 GNB1L CBARP PURG EXOC6B FAM90A1 RIMBP2 SLC4A3 HTR1E PRICKLE3 CENPQ CDON COQ8B PDE12 P2RX6 MPPED1 IL9R LRRN2
PLD2 ZBTB16 FOSL1 KCNA5 CCDC9 CLK3 CTRC LINC02210-CRHR1 NMU MYO3A FKBPL NTSR2 SOX2 DGKI OR5I1 LIPE DENND1B KCNH6 TAB1 OTOR GNB3 MATN4 RUBCNL CRYZL1 SPIN2A
N4BP3 ZNF385D XCR1 OR2B6 ZNF215 HECA ACTR8 SIGLEC6 CABP1 DNASE1L2 ZNF675 TOM1L2 ZBTB7C NR2E3 GABRB2 IL5 ERMAP B3GALT5 HEYL ARHGAP28 SSTR2 KCTD17 H4C7 KRT83 TNFRSF13B
PTP4A3 CNKSR2 CBX7 DNAH2 ASIC3 MEAK7 PACC1 BRINP1 PDE4A CDKL3 IFT27 CDKL5 SRY LMX1B NRDE2 EDC3 NGF FOS ARMCX4 BZW2 PCDH11X ATP8B3 FGD6 FETUB HYI
SOX21 ANGPT2 DNAJC28 ADRA1A SYNGAP1 TNMD GFM1 POU1F1 RLN1 KCNIP1 NR5A2 SLC30A4 CHST5 MYH4 LOC128966586 GPR12 KCNJ9 TRIM49B SLC17A7 PRAMEF13 EXD3 ZNF407 SIRT4 ARHGEF7 SLC2A4
ACOXL INSIG1 KCNC4 ZNF225 GLRA1 PPP4R4 FPGT-TNNI3K MUC2 CASQ1 CHRNB4 CYTH2 FABP2 SPMAP2 PDE6H ADAP2 MYBPC3 SLC16A8 KIAA0319 GABRG3 DNAAF3 PEX5L IQSEC2 MMP27 TBX6 FGF6
AMHR2 ARFGEF1 RYR2 GHRHR SAMD14 RIT2 PRRG4 HEMK2 HAO1 PRKAR2B DIPK2B TRIM3 KCNQ3 PRDM11 UGT1A8 TSPO2 GHSR RIMS3 INA DDR1 IKBKB PTPRT PHF24 EXTL1 RORC
MPC2 ITIH1 FOXG1 ITGAX HIC1 DNAJC6 FOXD3 MMP1 IL1RAPL2 TMEM8B MIER2 RLBP1 MLNR SACK1E GJA8 STXBP5L ATOH1 MYBL1 RBM41 RASL11B OR51E2 BAIAP2 TULP1 FCRLB GPR15
TRIP11 IFNA5 DEFA5 VSX1 GINS4 FAM234B PHAF1 MACO1 ZNF585B CFLAR TAC3 NAXD CCDC33 ADCYAP1 GPLD1 PTPRF TASL TRPM8 PRLH CHN1 FXYD7 ADRA1B MTNR1A ADAMTS7 CCDC57

Decreased expression (921):
B4GAT1, PPP2R3C, GALE, HSD17B11, GAA, POLR2I, PCCB, TSPAN4, HAT1, TIMM9, ENOPH1, AKR7A2, CD320, HMGA2, C5, TCTN1, SLC5A6, ZDHHC6, LBR, FASTKD5, STK25, COG4, TRAPPC3, CDC20, PLOD3,
CCNA2, DSG2, SKIC2, NNT, PARP1, PGM1, PLK1, CHMP4B, STAMBP, TARBP1, CDK4, LYRM1, PSMD10, PUF60, NT5DC2, MRPL12, CRYZ, HDAC2, KDM3A, INTS3, ETFB, CDC25B, MRPS16, LRPAP1, CRTAP,
CLTC, PPIC, PLEKHJ1, MRPS2, PAFAH1B3, UGDH, POLR1A, SPAG4, DUSP6, EPB41L2, GDF15, DAG1, STUB1, DCK, TBCB, SLC35B1, C2CD5, RNASE7, TCERG1, LAP3, ELAVL1, DERA, DDB2, SUV39H1, EAPP,
PLA2G15, SEC61A1, AKAP8, AGMAT, CEBPA, KDM1A, ALDH7A1, MYCBP, MLEC, LYPLA1, TMEM147, RGS2, PKIG, SCAND1, ATP1B1, RPIA, NCK1, PLOD1, PEG10, PCNA, ERO1A, TM9SF2, BLMH, PCBD1, CCT7,
DECR1, LOC112694756, SUPV3L1, CDK1, ATP6V0B, ICAM3, PGAM4, ASCC3, COMMD1, SLC7A5, TOP2A, TIMM13, CMC2, TNFRSF21, TXLNA, UBP1, ANO10, ABCF3, ABCB6, KIF2C, PSME1, GYS1, UBE2C, CHEK2, PIK3R4,
MARCKSL1, MGST2, LAGE3, CRLF1, SNX17, P3H4, APOH, KDELR2, TSEN2, ALDH1A1, FGFR4, BST2, MAP3K4, RBBP4, SLC35F2, EHBP1, ASF1B, IARS2, GLB1, MKRN2, CASC3, BTBD3, UQCR10, TATDN2, RPL39,
NDUFA3, HDAC1, PSMG1, GALNT1, UROS, GRSF1, TPM1, ANKRD17, TRIM37, TGFBR2, SF3B5, TRIB3, SRP54, ALDH18A1, CNDP2, AHSG, FPGS, PPP1CA, SEC23A, CAPN7, COQ2, PLIN3, RAB5IF, NME1, RPS29,
APOA2, RALY, TRAPPC12, CNIH1, ZNF586, NUP93, GMPPA, TTC28, FKBP3, DNAJC10, AFG3L2, CCNE1, SRPRB, SOBP, COG2, YTHDF1, ASPSCR1, ATOX1, ETV4, NDUFA1, BLCAP, MYDGF, PAICS, TLE1, SDHB,
RPS12, PRCP, STMN1, CAPZB, ABCE1, COX17, U2SURP, RPS18, SPG21, GTF2A2, YME1L1, PPA2, ATP1A4, CAPN3, CPVL, RPS19, GLRX, RPS23, PRDX1, PDIA4, SEC13, IMPA2, XPNPEP1, RPL23A, SMARCD2,
CAPNS1, ECHS1, DCTD, ATP5IF1, NEDD8, RPS17, WDR7, EMC6, PEPD, GFUS, HMG20B, ADO, PEBP1, RPL41, RPL7A, SNRPG, WDR12, MACF1, COX6B1, ZBTB11, RPS27, LSM4, RPL32, NDUFB3, GRPEL1,
MEMO1, RPLP1, TRAM2, SUZ12, LANCL1, BUD23, IL32, LYZ, RPS2, NUTF2, PSME2, BDH1, VKORC1, WDR1, LRIG1, UTP18, CST3, USP6NL, FGL1, RPN1, EML4, CTPS1, PDSS2, YRDC, CCT4,
HEATR3, RPS15, POLA1, DCPS, COCH, CHPT1, SPTAN1, TMX1, LRBA, HNRNPF, NLRP2B, RPS4X, SKIC8, OLA1, ATP5ME, VDAC1, TARBP2, SLIRP, SDHC, RPS10, CCT3, PRMT1, PFN1, CDK2AP2, COA3,
ERH, HS2ST1, SNX6, EEF1A1, RPN2, PRKCZ, DKK1, PTPRM, LRP10, SNAPC1, EIPR1, GTF3C1, HNRNPR, MRPL23, NISCH, RPLP0, XPO1, LGMN, P4HA2, HMGN3, RPS6, VAT1, JPT1, TACC3, RPL37,
POLR2G, AKT1, BCAS3, ACOT9, RPS15A, CDKN3, S100A9, RNF167, XPO6, FGG, HLTF, MRPL19, KANSL1, ATIC, P4HB, FTL, TFB1M, SERBP1, NELFB, FLNA, LSM2, BABAM2, ANAPC1, SHOC2, FAM216A,
PTOV1, SSR1, ADI1, ZBTB35, ATP6AP1, IGFBP1, NUP210, UBE2S, YTHDF2, PPM1H, PPM1G, HYOU1, TMED10, MBNL3, PTGDS, TUFM, SPTBN1, OTUD3, RHOB, NIPSNAP1, NFS1, RALB, CTSA, PRKCH, QDPR,
PLA1A, DHX29, GNAS, RPS3A, PSMD8, MTG1, PIH1D1, UBB, AXIN1, NDUFS5, JADE1, GSTM3, ZNF593, MNAT1, PTTG1, IFT25, COMMD3-BMI1, NUDC, IQGAP2, UBA6, ACAA1, NRIP1, HPRT1, ZNF274, STAT1,
ARPC5L, HACD3, ENTPD6, COPS4, RBM14-RBM4, RBM15, HNRNPU, GCSH, VAPA, PDIA5, LOC128031832, PRPF39, EMC9, EMC8, PGRMC1, G3BP2, PRNP, ATMIN, PFKP, HNRNPL, SLC30A9, ACTMAP, RHOBTB1, LGALS3BP, RPS13,
FBXO7, SLC9B2, BLOC1S1, HSD17B10, APRT, PLAC8, QSOX1, ZNF518A, DYNLRB1, SLIT2, GTF2H5, PPIA, ALG6, P4HA1, VAPB, ASAH1, EIF4E, RSU1, EIF3B, PARN, EIF4G3, ACTG1, CNNM3, RPL27, STOM,
CENPA, ITGB1BP1, TLCD3A, PFN2, NPR2, TSPAN3, SPDEF, HSPE1, ZNF106, DYNLL1, PCBP4, FXN, CAPRIN1, IST1, CARHSP1, ATP5MF, ADNP2, GYG1, GMDS, DEXI, SMG8, CCNB1, RELN, PPA1, RNPS1,
DDB1, LSM7, RPL13A, C1S, RPL9, POMGNT1, HSPB1, HSD17B12, HNRNPA2B1, UBL5, PMPCA, STXBP2, UTP20, IER3, UBE2NL, AAR2, TFDP1, EMC1, C1GALT1, ATRAID, OAZ1, GADD45GIP1, IGF2R, CORO1C, FBXO11,
PDIA6, SRRM1, GCDH, RPRD2, ITIH2, EDF1, HPD, MDH1, MRPS7, CDH2, RPL30, COMMD3, FAM8A1, GPAA1, ITGB3BP, ARFGAP2, LOC128125822, NAP1L4, UQCR11, TSEN34, ANKRD10, LSM3, DAZAP1, PTDSS2, APOE,
SPTLC1, SEC24C, ZNF443, BLVRA, PLCG1, CD164, GPC3, THADA, UBE2E3, VPS4A, SLC37A4, CMTR1, HACD2, LPGAT1, ACOD1, ID2, UTP3, FKBP10, PSMB3, BIRC5, IBTK, SPCS1, HSPD1, ATP6V0C, ZNF556,
MEAF6, NOAZFP, RUVBL2, JARID2, SRSF3, GAMT, TIMM23, RAB4A, VMP1, CD151, ANP32B, CDC123, PYCR1, CTNNAL1, TPX2, AK4, SEC16A, PPP1R8, SERPINE2, SRMS, MTCH2, TXNDC5, ITGB5, RPL6, UBA2,
FAM174C, RPP40, TOMM6, RPL34, PRUNE1, VWA1, PIP4K2B, PGC, ATG9A, MSL2, NBAS, INTS12, SLC25A10, ANXA7, LRRC20, ENDOG, POP5, AMBP, ATP5MJ, MUL1, ISOC2, MSX1, RBM42, GABPB1, GCA,
NME4, MT2A, GAK, TTC38, EXOSC9, NOLC1, PPM1D, TRIM28, SCAF8, ANXA5, TMED3, LMAN2L, SNRPC, G6PC3, FZD7, BZW1, ATP5MC3, MTX2, YWHAQ, AGBL5, G3BP1, PPIH, PTP4A2, PSMA4, COIL,
COX5B, FUS, SGCB, MRFAP1L1, RPS27L, APOA1, PCYT2, TMEM106C, MBIP, RPS8, SNRPB, RPS7, MTX1, CHCHD3, POLR3K, OSMR, GNPDA1, CARS2, LOC124907782, CARM1, TRIAP1, SLF2, ODAM, TPT1, NAE1,
PSMD3, TAF11, PLOD2, FLNB, RETREG3, ACOT7, POLR3D, HARS1, HSPBP1, GPN1, RPS6KB1, BOLA2B, PRDX5, ETV5, TMED1, WDR82, PTGES3, MACROH2A2, CFI, TTC27, LAPTM4A, SELENOF, SPINK2, METTL9, HNRNPH2,
NCOA4, RPL36, RMND5A, PUM2, MED28, GCNT3, UQCRQ, CHKA, INSIG2, ENO3, TUBG1, SRSF9, ATP5MC1, BTN3A2, PARG, DNM1L, FAAP100, RPA3, SLC47A1, PREPL, RPS21, RNF4, CHSY1, ITPA, SLC2A8,
SETBP1, NDC1, PIP4K2A, SEMA4D, UGGT1, ACSF2, RUVBL1, AGR2, SOCS6, NXT2, MYL6B, PSMA6, NACC2, DTYMK, LYRM4, ANAPC15, SUB1, RCOR1, NDUFA13, APLP2, TMEM185B, TRMT112, ZDHHC24, ACTR10, DDX19A,
MMP24-AS1-EDEM2, CCDC6, COASY, TCFL5, NPM3, SLC25A11, RFK, MZT2B, NDUFA7, EPHA2, RNPEP, AIMP2, ADISSP, CBFB, SERPINB6, TOR1AIP1, HAPSTR1, GLT8D1, WWTR1, TMCO1, RPS16, MTPAP, THOP1, IKZF5, TNFAIP3,
SAC3D1, PGAP2, RPS24, PMM2, USP33, RPL4, CSE1L, SERPINA7, COMMD8, SCAMP4, PYGB, NAGPA, AGA, TIA1, ARL6IP1, MRPL17, DNAJA3, ATP6V0E2, SNRNP25, PTMA, HYAL2, RPL22, AAMP, RHOT1, TOP2B,
B3GAT3, TYR, SMIM10L1, MORF4L2, SLC25A13, MAN1B1, VPS26A, KPNA2, SEC23IP, ASF1A, PHGDH, FCHSD2, PMF1-BGLAP, CTDSP1, DES, SMYD5, UBE3C, DIABLO, TCIM, FAM50A, EBNA1BP2, TMEM134, SLC39A4, FASTKD1, DHX15,
TM2D1, ASAP1, CDCA4, NPY, ANXA6, BCL7B, SEC61A2, NFIL3, MAN2B1, RPL26L1, SNX5, CPNE1, ATP5F1E, VPS4B, PPT2, PIP5K1B, APOB, PSMD2, ESRP2, ENO1, GPS1, ATP5PD, SEH1L, SNX4, PPT1,
ZFR, REV3L, UBE2N, HSP90B1, UBE2K, GRB14, DDX3Y, TMEM33, YTHDC1, DDOST, QPRT, BRD3, PFDN2, RNMT, LOC128966597, DNAAF5, MAPK1IP1L, HEXIM1, SLBP, USP1, FOXO4, SIRAL2, PLS1, CDC6, TIMM8B,
ARF6, MCUR1, LRP5, ATP13A2, UQCRH, LUM, DCXR, SLC38A10, IPO4, PIGG, PABPC1, CTDNEP1, SLC22A3, POTEF, TRAPPC2L, B3GNT2, PRKAR1A, GLOD4, DHX40, HADHA, PPIB, ZCCHC24, ATP9A, PRPSAP1, GATB,
AP1G1, NUP54, AGPAT1, SARS2, ACP6, SLC67A1, PYROXD1, TMEM59, TM9SF4, ENTR1, RCAN2, GRWD1, CAPRIN2, ZFYVE16, SERPINE1, TUBB4B, TSPAN6, ACTN4, GALNT10, CUEDC2, SUMF2, PEX10, RPL14, BMP4, ATP7B,
GPX3, PSMD14, ATP5F1D, DDX50, GTPBP6, SLC35D2, MAGED1, ANP32E, PIEZO2, PHF21A, ORM2, RPL12, DCAF17, PRPF31, CAPZA1, GZMA, GAPDH, RTRAF, PEF1, PIGF, CALR
